# HPRT1

Organism: Homo sapiens
Source: Harmonizome dataset CM4AI KOLF21J CRISPRi Gene Perturbation Atlas
Set type: gene perturbation
Association: gene-gene perturbation associations by differential expression of gene A following perturbation of gene B
Measurement: gene expression by RNA-seq

hypoxanthine phosphoribosyltransferase 1. The protein encoded by this gene is a transferase, which catalyzes conversion of hypoxanthine to inosine monophosphate and guanine to guanosine monophosphate via transfer of the 5-phosphoribosyl group from 5-phosphoribosyl 1-pyrophosphate. This enzyme plays a central role in the generation of purine nucleotides through the purine salvage pathway. Mutations in this gene result in Lesch-Nyhan syndrome or gout.[provided by RefSeq, Jun 2009] (NCBI Entrez Gene Database, 3251)

Increased expression (262):
DNMT3L, MILR1, SOX18, TNFSF15, BLK, SLC25A45, PAX8, PTH2, NPSR1, SIGLEC9, NFAM1, OPRL1, TNNI2, PDYN, NDRG1, CFHR3, FAM90A26, SLC6A18, INHBB, CARD18, CDH5, KLRK1, CD19, CYP2E1, BTK,
SLC39A2, SFTPB, CYP7A1, ABCA4, SLC22A7, GAD1, SPAG8, SGCG, PRSS21, METTL21C, GPT, MEIG1, WFDC13, PRDM16, IL2RA, CACNG1, MS4A18, OR2AJ1, KCNE4, MEIKIN, FABP1, ADAT3, MUC22, TREML1, LBX2,
OXT, R3HDML, LIPK, ACKR5, ALX4, SIM1, DUSP9, TREX2, TMEM40, C15orf62, HTR3E, CSAG3, DYNAP, DLK1, SOAT2, RAX2, CAVIN2, CIMIP2B, PNMA6F, THSD8, LOC124903372, CFAP299, CFAP141, RNF227, BNIP5,
CCN4, VEGFD, VSIR, ZAR1L, LRRC70, TMEM235, PTP4A1, LOC107986837, CLIP4, DAO, FAM43B, EDAR, IRF5, TUBA3E, TLE6, NKX2-3, SCRT2, TLR8, FGFBP1, IL1R1, VCX3A, ALG10B, PLB1, PGLYRP3, MS4A13,
PIWIL3, PRR18, BARHL1, SH3TC1, LIPJ, PRSS54, SEMG1, KCNK3, CYS1, OR56A4, CDC20B, HSD17B13, SLC4A1, UTS2R, FNDC1, TH, FOSB, TSPAN32, SPRN, VAV1, ZNF471, PHOSPHO1, GFRAL, PCDHGB4, ADGRA1,
C20orf144, KLHL6, GOLGA6A, GOLGA6C, SERPINA5, TLR10, WFDC8, ADAM2, NIPAL4, SPATA4, ISL2, CYP26B1, ZFP92, C8orf89, PAGE2, BTNL9, HHATL, P2RX1, P2RX6, GRIN3B, NPBWR1, TAS2R41, CCNA1, KCNA7, SERPINB3,
LY6G6C, PATE1, AQP10, STARD5, GH2, ADAM18, GRAPL, SYT5, SMPD3, TGM7, TMEM45B, CDCP2, LRRN4, SLC28A1, GALNTL5, MST1, USP17L2, CARNS1, CD177, NR5A1, CTSS, CLEC1A, IER5L, LRRC74B, CAPSL,
ISLR2, IHH, DNAJC22, CRTAM, IL17B, POU3F2, TBC1D21, FZD1, C5orf46, RIBC1, ZNF514, HPX, ATP6V1G2, C9orf43, HES4, BMERB1, KIF2C, RBBP6, PEPD, ZNF345, RBM4B, DENND3, ZFHX2, SYPL2, MPST,
JMJD6, ECHS1, FANCC, TMEM61, SLC25A41, GML, CDH17, GADL1, VPS4B, VAV2, TAFA3, ZNF507, CENATAC, HPN, MEIS3, TYSND1, USP12, CLASRP, TCF19, ASNS, MASTL, ARL6IP6, CYP39A1, ARID2, NMRAL1,
LRFN4, CD72, ANKRD34B, WHAMM, CCDC66, C15orf61, STK3, KDM5A, PPM1H, B4GALT1, FGF22, OTOG, GPATCH2L, SAC3D1, METTL27, ZBTB38, KLRG1, PRPF31, SACK1H, MAP2K5-DT, IDO2, CHRNB4, STRADB, ELFN2, SH2D4B,
TRIO, SF3B3, NOXO1, MLANA, LTB, ZNF441, DOK1, MFAP4, CA4, KIF3A, TRAF2, ANKS6

Decreased expression (110):
- EPPIN (epididymal peptidase inhibitor)
- LTBP2 (latent transforming growth factor beta binding protein 2)
- SLC30A10 (solute carrier family 30 member 10)
- PSORS1C2 (psoriasis susceptibility 1 candidate 2)
- CLDN9 (claudin 9)
- HPRT1 (hypoxanthine phosphoribosyltransferase 1)
- C17orf107 (chromosome 17 open reading frame 107)
- MR1 (major histocompatibility complex, class I-related)
- ADGRG1 (adhesion G protein-coupled receptor G1)
- MIXL1 (Mix paired-like homeobox)
- EQTN (equatorin)
- PRDM1 (PR/SET domain 1)
- SLC16A8 (solute carrier family 16 member 8)
- GPR22 (G protein-coupled receptor 22)
- TGFBRAP1 (transforming growth factor beta receptor associated protein 1)
- ALOX15 (arachidonate 15-lipoxygenase)
- IZUMO3 (IZUMO family member 3)
- HTR6 (5-hydroxytryptamine receptor 6)
- GYS2 (glycogen synthase 2)
- CHRNB3 (cholinergic receptor nicotinic beta 3 subunit)
- PNPLA1 (patatin like domain 1, omega-hydroxyceramide transacylase)
- GOLGA8N (golgin A8 family member N)
- AKR7A3 (aldo-keto reductase family 7 member A3)
- ACSBG2 (acyl-CoA synthetase bubblegum family member 2)
- ITGA11 (integrin subunit alpha 11)
- CHRNA4 (cholinergic receptor nicotinic alpha 4 subunit)
- EPOP (elongin BC and polycomb repressive complex 2 associated protein)
- TRIM7 (tripartite motif containing 7)
- ADAP1 (ArfGAP with dual PH domains 1)
- H3C13 (H3 clustered histone 13)
- LOC122526780 (uncharacterized LOC122526780)
- RADX (RPA1 related single stranded DNA binding protein, X-linked)
- CERS3 (ceramide synthase 3)
- SRPK3 (SRSF protein kinase 3)
- VN1R1 (vomeronasal 1 receptor 1)
- HPD (4-hydroxyphenylpyruvate dioxygenase)
- INPP4B (inositol polyphosphate-4-phosphatase type II B)
- SMC1A (structural maintenance of chromosomes 1A)
- MRPL16 (mitochondrial ribosomal protein L16)
- CPLX2 (complexin 2)
- ADAMTS4 (ADAM metallopeptidase with thrombospondin type 1 motif 4)
- DNAJA4 (DnaJ heat shock protein family (Hsp40) member A4)
- WNT9A (Wnt family member 9A)
- CENPB (centromere protein B)
- TMPRSS11E (transmembrane serine protease 11E)
- CES3 (carboxylesterase 3)
- NXN (nucleoredoxin)
- TM6SF2 (transmembrane 6 superfamily member 2)
- PITPNM2 (phosphatidylinositol transfer protein membrane associated 2)
- CSRNP3 (cysteine and serine rich nuclear protein 3)
- MPDZ (multiple PDZ domain crumbs cell polarity complex component)
- RER1 (retention in endoplasmic reticulum sorting receptor 1)
- RRP36 (ribosomal RNA processing 36)
- GRIN2C (glutamate ionotropic receptor NMDA type subunit 2C)
- CEP126 (centrosomal protein 126)
- RGS16 (regulator of G protein signaling 16)
- PRKRA (protein activator of interferon induced protein kinase EIF2AK2)
- ZDHHC14 (zDHHC palmitoyltransferase 14)
- VWA8 (von Willebrand factor A domain containing 8)
- HSPA5 (heat shock protein family A (Hsp70) member 5)
- LRRN2 (leucine rich repeat neuronal 2)
- LIAT1 (ligand of ATE1)
- AUH (AU RNA binding methylglutaconyl-CoA hydratase)
- SHISA7 (shisa family member 7)
- FBXO15 (F-box protein 15)
- DCAKD (dephospho-CoA kinase domain containing)
- KCTD9 (potassium channel tetramerization domain containing 9)
- LNX1 (ligand of numb-protein X 1)
- ZC3H10 (zinc finger CCCH-type containing 10)
- ABHD10 (abhydrolase domain containing 10, depalmitoylase)
- TRABD (TraB domain containing)
- ANKIB1 (ankyrin repeat and IBR domain containing 1)
- UCKL1 (uridine-cytidine kinase 1 like 1)
- ADRA2C (adrenoceptor alpha 2C)
- CD40 (CD40 molecule)
- TMEM218 (transmembrane protein 218)
- RGS17 (regulator of G protein signaling 17)
- TGFBR3 (transforming growth factor beta receptor 3)
- ANK3 (ankyrin 3)
- GMIP (GEM interacting protein)
- NEXN (nexilin F-actin binding protein)
- SNCA (synuclein alpha)
- IGFBP5 (insulin like growth factor binding protein 5)
- CAPN11 (calpain 11)
- ANXA9 (annexin A9)
- CTRL (chymotrypsin like)
- CBX4 (chromobox 4)
- CACNA1I (calcium voltage-gated channel subunit alpha1 I)
- ME2 (malic enzyme 2)
- CDR2 (cerebellar degeneration related protein 2)
- ENDOV (endonuclease V)
- TRIM41 (tripartite motif containing 41)
- APLP2 (amyloid beta precursor like protein 2)
- STRN4 (striatin 4)
- ZNF284 (zinc finger protein 284)
- PABPC4L (poly(A) binding protein cytoplasmic 4 like)
- GAS2 (growth arrest specific 2)
- AP3M1 (adaptor related protein complex 3 subunit mu 1)
- CENPS (centromere protein S)
- CENPN (centromere protein N)
- NEXMIF (neurite extension and migration factor)
- NME7 (NME/NM23 family member 7)
- ITPR1 (inositol 1,4,5-trisphosphate receptor type 1)
- RBMXL1 (RBMX like 1)
- C11orf65 (chromosome 11 open reading frame 65)
- CTDNEP1 (CTD nuclear envelope phosphatase 1)
- LRFN5 (leucine rich repeat and fibronectin type III domain containing 5)
- GINS1 (GINS complex subunit 1)
- IVD (isovaleryl-CoA dehydrogenase)
- UACA (uveal autoantigen with coiled-coil domains and ankyrin repeats)
